# beta-funaltrexamine

Organism: Homo sapiens
Source: Harmonizome dataset LINCS L1000 CMAP Chemical Perturbation Consensus Signatures
Set type: small molecule perturbation
Association: gene-small molecule associations by differential expression of gene following small molecule perturbation
Measurement: gene expression by L1000 assay

A morphinane alkaloid that has formula C25H30N2O6. (Chemical Entities of Biological Interest Ontology, CHEBI_81527)

Increased expression (3):
- SLC5A6 (solute carrier family 5 member 6)
- CEBPA (CCAAT enhancer binding protein alpha)
- SIRT3 (sirtuin 3)

Decreased expression (1):
- ARPP19 (cAMP regulated phosphoprotein 19)
